# Genes Down-Regulated In Influence Of Cugbp1 KO On Expression In C2C12 Mouse Cells GSE29990

Organism: Homo sapiens
Source: Enrichr library HDSigDB Human 2021
Set type: gene signatures collected for Huntington's disease research
Resource: https://www.hdinhd.org/

Genes (1443):
PTPRU DGKI BCOR DUSP5 OCA2 CCN2 CACNA1F DNAH9 SPAG4 FRY LTBP1 TFAP2E MYOM1 MEIS2 MPPED2 FLAD1 PROCA1 SOX6 SPTBN5 SCARA5 RORC NIPAL1 PREX1 LEF1 SVOPL
CCDC40 NSMCE3 NSUN2 GRK3 LMTK3 CHRNA3 SIK3 GABRG3 MSANTD2 PRSS35 PTPN5 OSBPL1A HOXB8 STAG3 VWA1 FHL3 MYRIP CDCA2 DNAH5 DMRTA2 UBE2Q2 SLC37A3 NOL4L OR10G4 CFHR4
B4GALNT3 LY75 RAB15 CYP4F2 PFN2 WDR38 TRIAP1 RYR2 ASB16 CLEC14A MMP10 NOTUM FMN2 ATP8B4 KRTAP10-8 GPIHBP1 OR10G8 CCL2 ALOX15 IBA57 PWWP3B ICAM5 NRK STRA6 NRTN
TRPV2 MEF2C TMIE SNTB2 SYT8 CLCNKB HGH1 PRL NUDT8 PALM2AKAP2 RFK C5 AQP9 CGB2 KRTAP4-11 OR10V1 GGNBP1 MYH7 GIGYF2 GALNTL6 NEFM CNOT8 HSPB9 OSBPL5 NT5C1A
MUC5B EDEM2 VSIG8 ARHGEF16 PDE4C KRTAP13-1 PTF1A HAMP PODXL2 SERPINB6 ANPEP MISP3 SPART TAF1L C1GALT1 FCHO1 CFAP46 ARR3 PRADC1 NRIP2 SHOC1 TVP23C-CDRT4 PARD3B SCN4A TRAK1
RNASEH1 CGB8 SPATA13 NTSR2 KRTAP10-10 LDB3 SIRT2 LYG1 NLRP6 EVL PECAM1 MAP3K15 KCNK1 CISD2 IRX1 WNT10B PRSS36 KRT79 RTL6 CYP2B6 KANK3 IGSF8 AADACL4 NCR1 BUB1B-PAK6
CEP120 LRRC56 DBN1 RNF207 FBXO2 RAD52 FAM222A CGB7 GDI1 ARTN PAQR6 RPL31 MGAT5 RAB3GAP1 EFCAB15P PDZD2 TAS1R2 FTH1P19 PPP1R3F PRICKLE4 UPK3A GAD2 MYL9 SPAG5 MTMR11
ZBTB17 TTK SPTBN4 BRD3OS RBPMS VEGFB SEC61A1 TRIM6 TTC39C GPR132 KCND1 PLCH2 SPIDR NEXN ATP2B3 SHISA5 TMPRSS4 OR8G1 SLC9B2 FGL1 CARNS1 FAM131C AAGAB BNIP2 FBXW5
SH2D5 DMRTC2 SLC25A47 REX1BD MAGEB6 EPN3 TTC23 KRTAP10-9 PCSK5 DLGAP4 BTBD16 RETREG1 ZDHHC2 PLEKHG3 LYL1 SLC6A21P ZBTB25 PAX2 AMBP FCRL2 LHX2 L3MBTL4 ABCG1 MATK KSR2
WDR45B WDR97 PRIMPOL PLPPR3 PODN ADAMTS13 ELN TTBK1 TMPRSS7 RAB12 SPATA31D1 TVP23C MBNL1 SLC6A7 CAMTA1 LARGE2 TRIOBP PRM1 ST8SIA6 JHY EPN2 RASGRP2 TESK1 SNX19 BEGAIN
COL20A1 UBR3 TLR9 HDAC5 ANXA9 CDC25C IL22RA2 LARS2 ZBTB47 FJX1 TSPAN33 SEPTIN1 ST8SIA5 LRFN5 KRTAP10-12 SEPTIN4 CYP2J2 CELSR2 FBXW12 PGAP6 ABCA4 PDE8B CLEC1A IRX2 PIGV
DIPK2B SIGLEC11 RETN C1QL2 GPR153 ITGAX TCIRG1 FCAMR CYP4F12 NDST2 CYP7B1 SEZ6 RPS24 ZFHX4 PKD2L1 PPP1R26 INTS1 HERC4 RGS18 LRMDA TNXA ROBO3 ALDOB IKZF4 RCN1
BCAN FSTL3 KIAA1549 DNAH17 MYO7B HAUS4 C2CD3 EHBP1L1 CMC1 ARMC2 SMCO3 SHANK1 ACP3 ADGRG5 TPH2 HES2 MORN3 CXCL1 RRAD RAVER2 CACNA1I ALPL UNK KRT16 PPP2R2C
CEP89 PADI3 KRTAP13-2 UGT8 TNNT3 URAHP PPP1R14D UBE2O CRYBB3 SSC4D THRB VILL CSPG4 ABR MFAP4 PEBP1 KRT76 SLC35F3 CYP4F11 UPF3A CLEC5A DCAF5 PSTPIP1 KLHDC1 WSCD2
LCN8 IL11RA SERPING1 SH3BP1 GSC2 CD3E LBX2 BSN GPR65 SYPL2 ILF3 ALPI DNAJC12 LMAN1L FMO3 ENO2 MMP24 KRT14 PTK7 CASR AGFG1 ZNF839 DMKN FAM53B DNAH8
CYGB YES1 PDE6B SMARCA2 DHODH SPATA31D3 ASTN2 RBP3 LIPN MISP TAS2R42 SLC4A9 DHRS3 VWDE AGPAT4 ADAMTS12 ABCA12 KRTAP4-3 ASB4 SLC30A3 SIGLEC10 GON4L LYPD9P ARHGEF15 CDC25A
ROBO1 ASPA ZMYND10 SEMA3F KRT82 RUNX3 PTPRVP CEP131 MAP7 CFC1B CES1 MAGEH1 C2CD4C MEIOC SLC16A6 MMP25 LHX6 UCP3 RBFOX3 TMEM100 SIGLEC16 METAP1 USP53 LMOD1 CAVIN4
SLC2A8 LSAMP CHP2 MOBP AGRN TLR5 CPAP FGF21 COL17A1 ARMCX3 PALM AP1B1 ASPNAT PTOV1 TNFRSF8 LGI3 SLC22A2 GNB5 PTGDR2 PLTP TMEM184A OBSCN CAMKV MED23 VDR
CRACR2A EFHC2 WNT9A ITGA1 PLEKHA7 BTBD19 KCNC2 GPR156 STXBP5L EFCAB10 XKR8 ACP7 VMO1 GJA1 FOXN1 USH1G GRID2 MRPS14 SORBS1 GNL3L PRKCZ GSX1 COL4A1 FAM151A SMTNL1
CMAHP SUGCT TBX21 OR13C9 SEPTIN5 TMC7 SLC35F1 LENEP MAML1 ACSBG1 EPB41L4B PARPBP NOS1 DNAJB5 UBXN8 RPRML FBRS SLC43A2 ABCA13 FUCA1 TNIP1 DRC1 EEF1G OAS2 ATP4A
DYNC2I1 SH2B3 OPLAH PTPRN2 PCSK4 CADPS2 ZZEF1 GNA15 TIE1 F12 TRAV10 CLIC5 KRTAP4-5 LRRC4B FLNA CSPP1 SEC22A ARHGEF4 NFIA NOX4 MYT1L FASLG OVOL3 CGB1 MOCS1
SDK1 SPECC1L DALRD3 DNASE1L3 KRTAP13-4 QPRT PPFIA4 PRR23C DOCK7 DLG4 TDRP CLEC2L CELF1 TRAV12-2 BCL3 LY6G6E KRT75 APOA1 PHF21B TRO BORCS8-MEF2B WNT6 KRTAP10-11 EPS8L3 DBNDD2
LRRC3B TRAV12-3 PLVAP DLK2 CERCAM FOXP2 GPX6 ADRM1 FERMT1 KRTAP10-6 SORT1 CSF3 CFAP74 FAM3B CDCP2 SPATA17 PLXNB1 TPSAB1 XRCC1 GNAL TECPR1 LY6G6C AIP HMCN2 FAM219A
FBN2 MAP3K7CL OR5T2 PAK6 ACTN2 LRRC63 FAM171A2 SURF2 DLST DUBR OR4C15 FBXL16 MFSD6 MEA1 SET ERFL TMC8 NANOS1 GIT2 KCNH3 CNN2 GPSM3 SNX29 FBXO46 MEP1A
NR2F1 PDZD7 RIMS4 BRSK2 XKR7 WAS TMEM82 FAM217A ISLR2 WDR3 P2RX2 ETNPPL LRRC72 ADAMTS3 INSYN1 PRR23B PNPLA1 PTPRZ1 DLX1 LOXL1 HSD17B2 IFNL3 SH3BGRL2 ABCC1 SCG3
BEND4 IARS1 DQX1 CNTNAP2 CXCR1 GALNT2 SNCAIP ANKRD1 TNS1 EYA2 PRR5L KAT6A PVT1 COL4A6 ITGA2B PCDH15 SLC5A5 TUBGCP6 UNC5C DUOXA1 TIMD4 ENTPD6 TM9SF1 SLFN14 MAST2
NEK11 CUL9 BEX1 DNAH14 RELB KCNIP2 GINM1 FGR AMN KRT5 MAGEB6B MSH2 OR8G5 SKOR1 WNK2 SNCA KRT8 PABPN1L AIRE SRGN PLGRKT GRID2IP TRIML1 BSPRY WNT5B
SYP CA11 TCAM1P NUDT18 HECTD1 SLC25A27 CCNL1 PRDM14 PDZRN4 COL7A1 MAPK13 SLC26A8 GHRHR VEGFC CDA EBAG9 GPR88 MIXL1 STK32A ACSBG2 UNC80 PCDH17 ARHGEF28 COTL1 LTBP4
TXNDC8 TNXB FOLH1B GFRA3 ZNF286A TRIM10 DRAXIN TRIM66 KCNJ5 LGR6 MAPKAPK3 AMZ1 PI16 ARB2A SLC22A17 TCL1B PLBD1 EVA1A MSI1 PLD4 CPEB3 HOXB3 INSM1 TLCD2 TMBIM7P
UBA6 YIPF1 NYAP2 NRG1 COL9A3 IGFBP3 HDAC11 KCNQ2 RPL38 TRIB1 P2RX4 FGB CITED4 DIRAS1 WNK4 CAMK2A CCIN SLC35F4 JPH4 LYZ SPOP RBPMS2 MYRFL SNX29P2 PNLIPRP2
SCUBE3 CDHR2 FOXB2 LRRC9 ZNF286B POGK KRT80 NR2F2 PRR30 UCN2 HES3 FOLH1 EPO ARHGAP26 TAF1 MEF2B ELOVL4 EOMES HMCN1 PYROXD2 ECI2 ADAM33 WDR62 SAXO4 TP73
USP2 HOXB1 FGGY EVX1 SPI1 BPIFB3 CACNA1H WTIP PIP4P2 CIZ1 TCF24 MACF1 KRR1 PACS1 DYNLT5 MAMDC4 NCF2 IPO13 PPFIA2 AFF3 LEMD1 BUD13 RASSF10 PIK3R6 DPH1
NCKAP5L ANKRD33 PWWP4 LAMC2 PKMYT1 PABPC1L ADAM2 PAPLN NBEAL2 PEX14 CLCNKA ZNF394 CUX2 KYNU MLF2 CCDC85C PNKP SYNE1 HFM1 PURA PLB1 NPPB PRSS2 KIAA0319 COL2A1
SPMIP9 SERPINA3 FOXJ3 DEFB136 TRPC4 CDKN2A KCNA2 ATP6V0A4 CEP85L PITPNM1 BBC3 MYL10 DPP6 TMEM132E ANO4 COASY VAV1 ERF KASH5 AIFM3 EXPH5 SLCO6A1 SEMA4A USP8 PRSS3P2
GPRIN3 PRSS3 ME1 STRC COL6A6 GRAP ZP3 B3GNT8 MAST1 DIABLO CACNA2D2 DNM1 ZYG11A PLEKHJ1 WWC1 SLC38A5 MDGA1 WNT2B FTHL17 SOAT2 RUFY4 TEAD3 TCERG1L GCG FAM178B
STARD8 DOCK3 TAAR3P ZC2HC1B OSBPL7 SRPK3 PLA2G12A TVP23B DNAJB8 SRSF9 GLI1 B3GAT1 GALNT16 PRKAR2A REPS2 CST9L GFY TAAR2 USP3 PLCH1 MAGEB1 KRTAP10-3 MPP4 KCNJ3 SCUBE2
GALNT17 AKAIN1 LCP1 LAMB3 EXOSC2 HOXD9 MAP3K2 SMYD1 PLA2G2F PAMR1 CYB561D1 BEX4 SORL1 FOXK1 SCN1B B4GALNT4 MROH3P FXYD6 CRYM CCDC162P APOBEC1 KLHL34 PSEN2 FLOT2 TSPAN17
NLRC5 CATSPERG SLC2A5 PPFIBP2 TMEM33 CTSC MSLNL CAMK2B NRSN1 ANKRD13B PAGR1 SPATC1L NECTIN4 SH3TC2 SQOR CD2AP TMTC2 MYH4 TBCCD1 MALL FREM1 PBX4 RPS16 TAAR7P FXYD6P3
SUN5 DOC2GP SEMA4B COL4A5 POF1B ELF4 MAZ CPZ FANCF KIRREL2 LGALSL SH3GL3 VSTM2B SHB POU6F1 MIGA2 CD163 CALHM6 BCL11A ADGRD1 MYOCD BEND5 IP6K2 SIRT5 JUND
TRIM80P MARK1 HOXB2 RIPOR3 IQCE CRABP1 MTARC1 CROCC2 KRTAP10-1 PITPNC1 ECM2 DSG2 CLDN22 ROR1 AMDHD1 CLIP1 SLC35H1 RIPK1 OBSL1 RSPO2 PLA2G4B SLCO1A2 HDAC9 PRSS1 MMP3
SPATA18 CES1P1 STAB1 SCAF1 CD80 TBC1D1 TNK2 DUSP26 SLC15A2 MATN3 SOX7 BRPF1 CROCC NCKAP1 NEFH TPO PRSS38 FUNDC1 RFLNA KYAT3 SOX5 ELF3 ATRIP TRPM3 FOXC1
DOC2A SEC31B DRD5 ANAPC16 GRAPL STX2 SSTR5 ARHGAP40 ZNF777 EML6 TXNDC15 MFSD2B BARHL1 SORCS1 OR2Y1 GPRIN2 ARX MRM1 YY1AP1 MUC2 LAMA3 APOL2 TPD52L2 TXNRD2 TRAF3IP2
ZNF503 BMX PRKG1 PIGP TTLL10 IQGAP2 TMEM123 MN1 MYBPHL SAG LDHC DUSP8 OR10G7 INTS3 ODAM GCC1 SLC10A6 LPO GGT7 NKTR PRDM5 MAP2 KPTN CNTN2 KIAA1549L
ANKRD34B CD164L2 HOXD3 EDN3 PDE10A GSG1 CGB3 LHB ALDH3B2 NPR2 SLC29A3 TMEM260 RBM48 HGD KCNK10 STK11 HRNR TCAF1 OLFM4 ZSCAN2 NCOR2 TBC1D16 BHLHA15 ADPRHL1 CXCL2
KLHL3 CAMKK2 E2F1 FRMPD1 SLC7A10 REEP2 MAGEB4 C2 BSCL2 COMMD4 KLK15 TNFRSF12A DNTT DECR2 SOWAHA PMEL KCNIP1 TPRG1 C1QTNF4 KRTAP10-5 CLDN24 MICALL1 COL26A1 IDO1 VPS13D
SP2 CELSR3 GDPD3 CTTNBP2 KRT33A DISC1 TDH IL17RE MAGEB2 SLC2A4 TASOR2 TWF1 NENF HOXD4 ZP2 DAO MFAP2 MYO18A SGMS2 KCNJ11 PRSS58 COL10A1 INHA GNAS MYO16
IL1RAPL1 APOL3 SRGAP2 HYDIN PDGFD FAM107A CHAT RNF17 MIR29B2 DSC2 ZPLD2P SH2D6 PRR14 TLX1 PRKD2 MCIDAS PTH1R PRSS16 SPEG GDNF PDE7B TOR1AIP2 LCN6 BARX1 IGHM
CNPY1 JMJD7-PLA2G4B ZNF385C PROP1 APOL4 LRRC23 GBGT1 CALN1 PROSER2 CYP2D7 CACNA1C PHKA2 ADHFE1 ERLIN2 APOL1 RXFP2 PIK3C2A LY75-CD302 SMAD9 PRR23A OR2AK2 SOX21 WFDC5 IL17RB DRC5
COL12A1 HOXA4 CYP4F3 BPIFB6 ANKRD52 ANKZF1 TMPRSS5 PIGO IPO11 SENP2 XKR6 CFHR3 ALDH1L2 GUCY2D MYO1F DYNLL1 MIR219A1 CDYL2 TBXT ETNK2 RUVBL2 TJP2 AKT1 DRGX ZG16B
RPGRIP1 UBE2QL1 GCAT MYO1C TMEM233 KCNH4 MYO15B PCBP2 MED12L SETBP1 FBXL22 MMEL1 OR10G9 JAKMIP2 RIMS1 TSSK5P TNFRSF11A FGF18 JSRP1 SHTN1 TYRP1 SHISA2 COL16A1 CAMK2N1 PDE8A
MAP3K9 PAXBP1 PRKAR1B ESPNL KRTAP10-2 ST3GAL6 TPSB2 HAND1 CFC1 ASL CD70 HRK SRRM4 MOK AQP8 CST9LP1 GABRR2 DAZAP2 PIDD1 FBXW2 ATP13A2 CLCA2 CES2 WASF1 CGB5
KCNE4 COX19 RNF43 HPS1 CDHR4 ZNF385A POU6F2 ITGAE PATJ JAZF1 C2CD4D USP4 SV2B ATRN KLHDC4 TMOD2 NOA1 SPIB SLC22A16 SYNGAP1 LMBRD2 FIGNL2 SETD1B CACFD1 PRSS54
FXYD1 SLC66A3 RAB17 DENND2D IFNL1 TTC39A CXCL3 DIPK1C ACVR2B NTRK1 PPBP ADORA1 MYLK4 ADAM10 HBE1 MUC16 HTR4 SLC4A7 WNT4 LTB4R2 TSFM SUCLG2 AADACL2 LCORL LRCH3
SRCIN1 ART4 MEG3 NKD1 POGZ PRDM8 ALPP MCM9 GAS2L2 SPAG16 KLK9 GLP2R COL14A1 CSMD2 VWA5B2 CCDC125 EFCAB3 FBXL17 DBX2 DYDC2 CEACAM20 FUT7 HYI RHOH IPO5
MAP3K12 BEX2 AGO4 CASTOR1 CYP2D6 CCDC116 PNMA5 DCXR CTDSPL EHD4 SST DISP3 ZC3H7B CARMIL3 TULP1 KLK6 SDC3 JAKMIP1 NHLRC2 PRRT2 LINGO4 SSTR3 EPC1 WDR27 KCP
ZNF593 IFNL2 SYNM S100A6 NPHP3 SSH1 CRYBB1 SYT5 STRCP1 DHRS13 ATXN7L2 RTP3 CASP6 ZNF521 ALPG PAX8 ULK1 ATRNL1 TOP3A PKHD1 IQCJ CLOCK BAIAP3 ARHGAP36 CD52
TINAGL1 PRKCI TRIM9 SETSIP SLC4A11 ATP8B3 CST9 NR5A1 DOHH LCP2 SPAG6 DCP1B DLG2 CCDC51 SLC25A42 CA2 TNFRSF4 HSPA1L PSMB4 PKIB ESYT3 DLK1 RGCC MBOAT1 SLC23A2
THSD7B ALKAL1 SLC26A5 SLIT3 GET1 KRTAP10-4 BAZ2A CIC TMPRSS11E HPSE SPMIP8 TRAV12-1 WDR72 CACNA1A ARHGAP33 EPCAM COL25A1 RYR1

Study: GSE29990
